# HOOK3

Organism: Homo sapiens
Source: CM4AI KOLF21J CRISPRi Gene Perturbation Atlas, Harmonizome

Up-regulated genes (229):
ABRA, ACKR3, ADAD2, ADAM2, ALDH1A2, ALOX15B, APBA3, ARGFX, ARL11, ASTL, ATOH1, ATP13A4, ATXN7L3, BHLHA15, BMPR2, BTLA, C11orf91, C17orf114, C22orf31, C22orf42, C4orf50, C9orf152, CABP4, CCDC86, CCL5,
CD68, CD96, CDKN2B, CEBPE, CEP295NL, CFAP299, CHST2, CIDEA, CIMAP1D, COG4, COL11A2, COL19A1, CPB2, CPSF4L, CSNK2A3, CST4, CXCL13, CYB5R1, DDX4, DHRS2, DKK3, DLK1, DMRT1, DNAJB12, DPP8,
DQX1, DTX3, DUSP29, DYNAP, EBI3, EDAR, EDC4, ELAVL1, EPX, ERICH6B, ESRRB, F11, FABP12, FAM110A, FBXW7, FETUB, FOXN4, FPR1, GAB3, GAD1, GAGE10, GALR3, GAS2L2, GATA6, GCNT3,
GFRAL, GLYATL1B, GOLGA7, GPRC6A, GRAP2, H1-6, H2BC15, HAS1, HBG2, HNF4A, HPX, HSF4, HSPB6, HTRA3, IGSF22, IL17B, IL17REL, IL36R, IQCN, IRGM, IRX3, ITIH2, KCNF1, KCNJ15, KISS1R,
KLHDC1, LKAAEAR1, LOC122539214, LOC124901449, LOC128125816, LPAR5, LRRC55, LRRC73, LURAP1L, LY96, MAGED4, MARCHF2, MCOLN1, MEIKIN, MEIOB, MINDY4B, MRC1, MRPS14, MRPS31, MS4A1, MUSTN1, MYO5B, MZB1, NANOS1, NANOS3,
NAPSA, NEUROD2, NME5, NPNT, NR4A3, NXPE1, OASL, OC90, OCSTAMP, ODAD1, OR2A42, OR2Z1, OXT, P2RY10, PADI1, PAX1, PCDHB4, PCDHGA4, PCDHGA7, PCDHGB1, PCDHGB2, PDE6C, PDF, PEAR1, PEX10,
PF4V1, PGPEP1L, PIH1D2, PITX3, PLA2G12B, PLA2G4D, PLK2, PLOD1, PODXL2, POMC, PPEF2, PROKR2, PRR15L, PRSS36, PSMA8, PTGDR, PTGDS, PTGER4, RELN, REPS2, RGCC, RGL4, RGP1, RIN1, RLN1,
RNF4, ROBO1, ROM1, S100A1, SCN2B, SEC14L4, SELP, SERPINA10, SERPINB8, SH2D6, SH3BGRL2, SHE, SLC26A4, SLC28A1, SLC39A4, SLC6A1, SLC8A3, SP7, SPEGNB, SPINK4, ST6GALNAC2, STAR, STARD6, STK17A, SUSD2,
TAFA3, TAS2R46, TEX9, TFEC, TICAM1, TMEM204, TMOD4, TMPRSS11A, TMPRSS7, TNNI1, TPTE, TRIM7, TRPM1, TRPM8, TRPV5, TTC24, TYROBP, UBA1, UBXN10, UGT2A1, USP17L2, VXN, WT1, ZAP70, ZNF396,
ZNF492, ZNF843, ZNF99, ZSCAN12
